Ziprasidone
Homo sapiens, Enrichr library LINCS L1000 Chem Pert Consensus Sigs

Set type: genes differentially expressed after treatment with a drug or compound
Resource: https://maayanlab.cloud/sigcom-lincs/#/Download

Up-regulated or higher (242):
ACAT2 ACTA1 ACTC1 ADGRL4 ADM AHNAK2 AK4 AKR1C2 AKR1C3 ANK2 ANPEP ANXA1 ANXA2 ARNT2 ARPC1A ASNS ASPM C1QA C1QBP CA2 CADPS2 CAPZA2 CAV1 CAV2 CCNA2
CCT2 CD36 CD40 CD52 CDC42 CDCA3 CDKN2C CDKN3 CHAC1 CHI3L1 CHST2 CKS2 CLIC2 CNIH3 CNIH4 CNN3 COBLL1 COMMD3 COMMD8 CRYZ CSF2RB CTSZ CXCL10 CXCL11 CXCL9
CYCS DBI DENND1B DES DHCR7 DNAJA1 DNAJA3 DNMT3B DOK5 DPYD DUSP3 DUSP5 DYNLT1 EEF1A2 EIF2S2 EIF5 ELOVL6 ENPEP ESM1 EVI2A FADS1 FKBP4 FRZB FST FTH1
G0S2 GAL GALNT3 GAP43 GATM GBE1 GBP1 GBP2 GCLM GLIPR1 GNAS GNG11 GPR37 GRB10 GRB7 GSTA1 GTF2A2 HACD1 HBD HLA-DQA1 HLA-DQB1 HMGB1 HMGCR HMOX1 HSP90AA1
HSPA1A HSPA2 HSPA4 HSPA8 HSPB8 HSPH1 HTATIP2 ID1 IDI1 IDO1 IFI30 IFRD2 INSIG1 ITGA5 ITGAE JCHAIN JPT1 LGALS2 LSM5 LY96 MAP3K5 MAP7 MAPK1 MCUB MDFIC
MDK ME1 ME2 MELK MET MGAT4B MLLT11 MMP3 MMP9 MOCOS MREG MRPL15 MRPS15 MSMO1 MYL4 MYO1B NDFIP1 NEFM NETO2 NMI NPY1R NR5A2 NRCAM NRP1 NUP50
NUPR1 ODC1 OIP5 P2RX5 P3H2 PBLD PCOLCE2 PDCD10 PDLIM4 PEA15 PFKP PIK3CA PLA2G4A PLAAT4 PLEK POLE2 PPBP PPP1R14B PPP1R3C PRKAR2B PRPF4 PRUNE2 PSMA2 PSMA3 PSMA4
PSMA6 PSMA7 PSMC6 PTGER3 PTP4A1 RAB32 RAB5IF RAD23B RANBP1 RASGRP3 RBX1 REEP1 RTN1 S100A10 SAMSN1 SC5D SCD SCG2 SEL1L3 SERPINE2 SET SLC16A1 SLC1A1 SLC20A1 SLC2A5
SLC2A6 SLC38A1 SLC39A8 SLC3A1 SLC7A5 SLCO4A1 SLN SMAD1 SNX10 SNX13 SQLE SQSTM1 STC2 STEAP1B STMN2 STX4 SV2B SVIL TBC1D9 TES TFPI TFPI2 TFRC TIMM8B TMEM126B
TMEM158 TMEM38B TNC TNFRSF11B TPD52L1 TRAPPC3 TRIB3 TTN TXN TYROBP UFD1 UPP1 VEGFA XBP1 XPOT YWHAH ZWILCH

Down-regulated or lower (247):
ABCA1, ABCC5, ADD3, ADO, AKAP8L, AKIRIN1, ALG13, ANKRD11, ANO1, ANOS1, APBB2, APOD, AREG, ARGLU1, ARID4B, ARID5B, ASCL1, ASPN, ATP10A, BACH2, BBX, BGN, BIK, BMP4, BRD2,
BRD4, BST2, CBLB, CCL20, CCN2, CCNL2, CDK19, CDK5RAP3, CDKN1B, CEACAM5, CEBPD, CELF2, CFH, CHCHD7, CHD4, CHERP, CIRBP, COL16A1, COL18A1, COMP, COPA, CPSF1, CRYBG3, CST3, CXCL8,
CYP24A1, DACT1, DAPK1, DCN, DDHD2, DNMBP, DSP, E2F2, ECHDC2, EEF1D, EFHC1, EFNA1, EGR1, EGR3, EML3, ENC1, ENGASE, ERAP2, F2R, FAM107A, FAXDC2, FBLN2, FERMT1, FGFR3, FKBP11,
FMO2, FOSB, FOXO3, FUCA1, GAA, GAD1, GAPDH, GCC2, GOLGA8A, GOLGA8H, GOLGB1, GPATCH8, GPR137B, GPR183, GPX2, GRAMD2B, GSDMD, HECA, HES1, HIVEP2, IER3, IFI27, IFITM1, IFITM2, IGF1,
IRF7, IRS1, ISG15, ISLR, ITGB4, JAG1, JMJD1C, KHDC4, KIF3B, KIT, KLF5, KLF9, KLHL24, KLK11, KRT14, KRT17, KRT23, LAMC2, LAMP5, LCN2, LETMD1, LGALS3BP, LRBA, LRCH4, LRP4,
LTBP3, LTBP4, MAD1L1, MAGED1, MAN2B1, MGP, MICAL1, MID1, MPPED2, MRPS2, MSLN, MUC4, MUC5B, MX1, MX2, MYO5C, MYRF, NASP, NCALD, NFAT5, NFATC3, NFIL3, NFKBIA, NOP53, NOTCH2NLA,
NPDC1, NPIPA1, NPIPB3, NR4A2, OASL, OGFOD3, OLFM4, PCCA, PCMTD2, PDGFRL, PER2, PFKL, PHLPP1, PILRB, PKP4, PLAG1, PLEKHB1, PLPP1, PLTP, PNISR, POLR1D, PRKCZ, PROM1, PTCH1, PTGS2,
PTPRN2, PUF60, RAB11FIP1, RABAC1, RAD9A, RBM48, RBM6, RELB, RERE, RNASET2, RNMT, RPH3AL, RPS4Y1, RRBP1, SCGB1A1, SCNN1A, SCRIB, SERTAD2, SFN, SFRP4, SFTPB, SLC25A6, SLC2A10, SLC39A4, SMAD3,
SMAD7, SMARCD2, SOCS2, SOX4, SP2, SPARC, SPATA20, SPON1, SPRR1B, SPRY1, SRSF5, ST6GALNAC2, SULF1, TACSTD2, TARBP1, TCN1, TCTA, TFF3, TGFBR3, THBS2, TIPARP, TKTL1, TM9SF3, TMEM243, TNFAIP3,
TNFRSF10B, TNFSF10, TNS3, TPCN1, TRIM29, TRIM8, TRPM4, TTC3, TXNIP, VEZF1, VGLL4, VPS13B, VWA8, WIF1, ZC3H12A, ZKSCAN1, ZMAT3, ZNF264, ZNF551, ZNF587, ZNF652, ZNHIT6
